Organism: Homo sapiens
Source: Enrichr library LINCS L1000 Chem Pert
Set type: genes differentially expressed after treatment with a drug or compound
Resource: https://clue.io/

Up-regulated or higher (83):
ABR, ACAA2, ACTL7A, ADRA1A, AOX1, ARHGAP22, ARID4B, ARSD, ATP6V0A1, BAG3, BFSP1, BRD3OS, C1QB, CCDC30, CD163, CEP104, CEP290, CEP76, CPD, CPSF4, CXCR4, CYP1A2, DBI, DEFB1, DYNC1LI2,
EI24, FBXO11, FGFR4, FRMPD1, GGCX, GNAI3, H2BC4, HTR5A, IL16, IMPG1, INO80B, INTS9, IPO7, IPO9, ITGA4, JPT2, KCNA3, KCNK5, KRT5, LONP2, LSM14A, MAN2B1, MAPK1IP1L, MARS1, MRM2,
NABP1, NCR1, NFYA, NPR1, NPRL3, NRIP3, OGT, ORC1, OSBPL7, PGAM1, PIGH, PNP, POGLUT2, POLR2I, PPP1R14B, PRNP, PRPF18, RAMP2, RB1, RBPMS, RFC5, RIPOR1, SOS2, TAPBPL, TCTN1,
TGFB3, TIMM44, TJAP1, TNFAIP8, TXNRD1, UBAP2L, WSB1, YME1L1

Down-regulated or lower (54):
- ABCA5 (ATP binding cassette subfamily A member 5)
- ACO2 (aconitase 2)
- ADCK2 (aarF domain containing kinase 2)
- ARL2BP (ARF like GTPase 2 binding protein)
- ATG3 (autophagy related 3)
- ATP2C1 (ATPase secretory pathway Ca2+ transporting 1)
- ATP6V0A2 (ATPase H+ transporting V0 subunit a2)
- ATRX (ATRX chromatin remodeler)
- BABAM2 (BRISC and BRCA1 A complex member 2)
- BAHCC1 (BAH domain and coiled-coil containing 1)
- CAPRIN1 (cell cycle associated protein 1)
- CCDC33 (coiled-coil domain containing 33)
- CCDC40 (coiled-coil domain 40 molecular ruler complex subunit)
- CCPG1 (cell cycle progression 1)
- CD33 (CD33 molecule)
- CD6 (CD6 molecule)
- CDKN1C (cyclin dependent kinase inhibitor 1C)
- CIB2 (calcium and integrin binding family member 2)
- CNTLN (centlein)
- CRB1 (crumbs cell polarity complex component 1)
- DAXX (death domain associated protein)
- DCPS (decapping enzyme, scavenger)
- DDX23 (DEAD-box helicase 23)
- DR1 (down-regulator of transcription 1)
- DRAP1 (DR1 associated protein 1)
- ESRP2 (epithelial splicing regulatory protein 2)
- FAM53B (family with sequence similarity 53 member B)
- FBLN1 (fibulin 1)
- FOXG1 (forkhead box G1)
- GOLGB1 (golgin B1)
- GPATCH8 (G-patch domain containing 8)
- H2AC11 (H2A clustered histone 11)
- HCG4 (HLA complex group 4)
- HCN2 (hyperpolarization activated cyclic nucleotide gated potassium and sodium channel 2)
- HFE (homeostatic iron regulator)
- HSD17B12 (hydroxysteroid 17-beta dehydrogenase 12)
- IGFBP2 (insulin like growth factor binding protein 2)
- OPCML (opioid binding protein/cell adhesion molecule like)
- PPIG (peptidylprolyl isomerase G)
- PRKACA (protein kinase cAMP-activated catalytic subunit alpha)
- RASGRF1 (Ras protein specific guanine nucleotide releasing factor 1)
- RFNG (RFNG O-fucosylpeptide 3-beta-N-acetylglucosaminyltransferase)
- ZNF783 (zinc finger protein 783)
- ZNF787 (zinc finger protein 787)
- ZNF79 (zinc finger protein 79)
- ZNF862 (zinc finger protein 862)
- ZNF91 (zinc finger protein 91)
- ZNHIT2 (zinc finger HIT-type containing 2)
- ZNHIT3 (zinc finger HIT-type containing 3)
- ZNHIT6 (zinc finger HIT-type containing 6)
- ZSCAN12 (zinc finger and SCAN domain containing 12)
- ZSCAN16 (zinc finger and SCAN domain containing 16)
- ZYX (zyxin)
- ZZEF1 (zinc finger ZZ-type and EF-hand domain containing 1)

Gene set: CPC004 HCC515 24H-amperozide-10.0
